Gene set: GSE128361 Idh2- -Knockout Female Mm Liver
Species: Homo sapiens
Database: Enrichr library Diabetes Perturbations GEO 2022
Study: GSE128361
Set type: genes differentially expressed in disease samples or models against controls
Resource: https://appyters.maayanlab.cloud/#/Gene_Expression_T2D_Signatures

Up-regulated or higher (157):
AACS, ABCA4, ACSL6, ACTG2, ADARB2, ADCY1, ADNP, ANGPTL7, ANKRD42, ANKUB1, ANXA8, AOC2, ARMCX1, ASIC1, ATP4A, B3GNT2, BHLHA15, BNC1, BTBD8, CAAP1, CABP2, CAMK2B, CAMKK1, CAPN11, CCDC149,
CCDC85C, CCNE2, CCNF, CCT6B, CD80, CEP85, CES4A, CHD9, CHRDL1, CHRNA4, CHST11, CIB3, CLCF1, CLEC5A, CNBD2, CPXM2, CYB5D1, CYP7A1, DNAJB13, DZIP3, EFNA3, EGF, EGFR, EML6, ERRFI1,
ESCO2, ESM1, FABP12, FABP5, FAM107A, FAM184B, FCGBP, FGFBP3, FMN1, FMN2, FNDC1, FZD2, GALNT7, GCFC2, GCOM1, GINS3, GNAT2, GNG3, GP9, GPR135, GPR161, GRIA3, HMCN1, HORMAD2, HSD3B1,
HSPA1B, IDH2, IGDCC4, IHH, IL5RA, IPCEF1, KIF18B, KIF2C, KNTC1, LAMA3, LCORL, LIN9, LMLN, MAGEH1, MAP1A, ME3, MEGF6, MEOX1, MMP12, MUC16, MYCN, NEK3, NID2, NOX4, OLIG3,
ONECUT1, P2RX3, PARM1, PCDH18, PCDHGA3, PCDHGB2, PCDHGB5, PCSK2, PCYOX1L, PDE10A, PDZD2, PEG10, PGPEP1L, PIGA, PKHD1L1, PM20D2, POU2AF1, PPM1J, PPP1R3B, PRKAR2B, PROK1, PSAT1, PTPRQ, RIMS4, RPS12,
SAXO2, SCLT1, SCN8A, SEMA3E, SERPINA12, SERPINA9, SFMBT2, SHH, SLC15A5, SLC34A2, SLC5A12, SPATA22, SPDYA, SUSD4, TFRC, TGFBR3L, TMC7, TMEM117, TMEM265, TMEM65, TNFSF15, TNIK, TRIM5, TTC16, TUBE1,
USP29, WDHD1, WFIKKN1, WIF1, XIRP1, ZBTB7C, ZKSCAN4

Down-regulated or lower (165):
CDKL3 SH3GL2 WDR38 SCARA3 TMPRSS13 GLRB UNC79 UGT1A8 TXLNB NPNT INSL3 CCR9 CCDC24 ADAM22 KLHL31 CTCFL PACRG EBF1 KIRREL3 SPTSSB GDF9 TMEM229A LYPD1 SLC4A11 RHBDL1
RIN1 AIF1L PNLDC1 JCHAIN KCTD14 CPT1B NTRK2 PGLYRP1 SLC39A5 ST6GALNAC3 CLDN19 HOXB6 BEX4 LCN2 MISP THSD7A TUBG2 RPGRIP1 PAQR6 EBF4 FAM227A NCAM1 KCNRG EGR1 ADCY2
SLC6A1 FHL3 TAGAP FHL2 PP2D1 NRL SAP25 TBATA GLIS1 FCHO1 ASXL3 NINL TMEM169 NPFFR1 XRRA1 FAM221B RNASE6 GUCY2C SLA2 HCAR2 CD69 CHGB EVPL SHBG SH2D1A
JUNB MC1R MYO1H DOCK10 DCX CCDC89 UGT1A10 GDAP1 LSM7 KCNK1 SASS6 IGLON5 SULT2A1 NR4A1 RGS8 LTF CALB1 DNAH11 KLF4 TMEM91 RAMP3 SYNGR3 MYO15B GDPD3 MPPED2
TMEM171 TROAP CCR3 SLITRK2 KLK8 CCDC78 CD160 MYOM3 MTCL1 AMH RAB30 GFRA2 IFI44L KRT23 LTC4S EPN3 ST14 CACNA1A SGCG TNFRSF9 TEKT5 PPP1R3G WNT9B XKRX CXCL14
STARD6 CEND1 S100A9 MYH8 SLC15A2 VEPH1 GCSAM ARMC2 PREX2 CFAP54 GAPT CD6 SLC14A1 SP8 CEP126 RAB19 ALOX15 FOS DPEP1 GRIN2C GABRA2 FGF21 CREB3L4 RORB P2RX1
ACVRL1 NOX1 TRIM16 ASNS PCDHB4 FEV DEGS2 SLC51B STOX2 CD5 GFRA4 GXYLT2 S100A8 REM2 GLOD5
